H2AL3
Homo sapiens, Harmonizome dataset CM4AI KOLF21J CRISPRi Gene Perturbation Atlas

H2A.L variant histone 3 (NCBI Entrez Gene Database, 115482686)

Set type: gene perturbation
Association: gene-gene perturbation associations by differential expression of gene A following perturbation of gene B
Measurement: gene expression by RNA-seq

Increased expression (263):
RS1, CD1C, CD1D, PLIN4, NANOS2, TXNDC8, MUC1, ZFP57, FOXA1, NCF2, KRT24, RASSF10, NPPC, CHRNG, HINT3, FPR3, USH1G, SLC22A16, SYCP2, WEE2, SBK3, SIX1, TMPRSS11F, UPK3B, COL20A1,
AZGP1, IL5RA, APLN, MS4A18, MEIKIN, CCDC38, LGI1, NPIPA8, HBZ, TBATA, CORO6, MPP4, NMUR2, ABCA6, CA7, PTGFR, CXorf65, GJB3, SCNN1G, GABRA4, PDE6C, TNFSF13, GYPB, MFAP5, MYOM3,
RFPL2, C11orf87, TLDC2, SPMIP9, AJM1, ELFN2, PTH1R, ST6GALNAC1, TAS2R60, TRPC7, STMN4, FMO5, TMPRSS4, GC, CMKLR1, JAML, VXN, ZC3H11C, EPCIP, ANKRD42-DT, IRF2-DT, NOTCH2NLB, LOC124906010, LOC122526780, GREP1,
RHEX, MEIOSIN, H1-8, GPR37L1, MAGIX, HTR3B, IL4, KCNAB3, OLAH, MAG, TEX101, ZBTB12, PCDHB11, PCDHB12, ZFP28, DMP1, KLHL33, OR2L8, PRR4, TAF11, SLC22A8, LTA, ACE2, ASZ1, ASIC4,
GDF9, SAMD15, PGA5, S100B, GJD2, DTHD1, LRRC43, TPSB2, TREH, TRIM55, FIBIN, ISL2, RNF225, PDZRN4, EGR2, LRRC19, BEAN1, SULT2A1, OLFML1, SCT, FSHR, C18orf63, LCNL1, CLDN34, KLHL6,
DPRX, DEFB107B, CTAGE1, PF4, PRM1, TAF9B, MESP2, APOBEC2, CASQ2, TM4SF19, MEPE, DRC1, SYT5, TRIML1, GOLGA8H, RIIAD1, OR52N5, PHOX2A, SERPINB8, C11orf42, GPR149, ITGB2, GPR62, DAW1, BCL2L15,
TMPPE, GFI1B, DCN, PFN4, CYP2D6, FAIM2, ART1, KRT3, TGM3, SPDEF, NPAS4, MLC1, OR14A16, VASH2, NAT16, PIK3R6, SNTN, WFDC13, PITX2, VPREB3, ABCD2, TMEM213, CD226, ICAM2, ADAM20,
NTSR1, IHH, RUFY4, ALDH8A1, FGF7, TGM4, RNASE6, ZMYND15, FOSB, GRAP2, TRIM29, FAM209B, NECAP2, TRPV3, ARTN, MBOAT7, RPS9, GLDN, KMT2A, PITHD1, ITPKB, SH3BGR, MPPED1, ANLN, LCORL,
ASPN, DYNLT5, CDKL4, UAP1, ACTA1, ANGPT2, SLC26A6, MOB1A, ATP6V0E2, TMEM147, INO80C, DOK5, TBC1D16, RNF25, DNAL1, ELOVL1, CSTF1, SPAM1, ATXN1, OLFML2A, NEDD4, SPRR2F, ABCB6, NABP2, CYP2U1,
MAK16, GRB7, ZCCHC9, IL11RA, SFR1, ADI1, FAHD2A, STK10, ABCB10, DHX33, CUTC, AHNAK2, PADI2, LDB3, SOX7, H4C1, MSRA, NDUFB10, RASAL1, EVI5, TIAM1, AMDHD2, ZNF607, FOXN2, SRD5A1,
ZNF655, MED27, SLC36A4, MISFA, NDUFAF1, BAG2, SYT14, TCFL5, AIRIM, NCAPD2, DBI, FBXO41, TMEM171

Decreased expression (105):
HEATR9 LRTM1 NFE2 GALNT9 CYP3A7 GREM2 BIN2 HSPB6 FAM131C FAM107A SPEGNB GTF2IRD2B NWD1 ABCC6 HES4 TAS2R31 ZNF436 CAPN11 RNASE4 APC2 STAR FAM110D PROM2 COL17A1 RNF112
DQX1 MRGPRE FRG2C MEIS2 IGSF22 CABCOCO1 ZCCHC18 LEKR1 ROR1 NCK1 C9orf153 POFUT2 WDR75 ZNF106 NUP210L MBD2 ALG1L2 CLSTN2 QRICH1 PLAAT3 QARS1 GRIK4 MYBPC2 BBS9 MAP6D1
CEP120 DNAJB9 RAB40B CRYBG1 SCAMP2 ZNF701 ALOX12B AKAP5 POLR2J2 ARPC5L LETM2 KIF4A SLC25A5 IGLON5 PABPC1L H4C6 FGFR3 GLOD4 H4C3 NDUFB5 WEE1 YTHDC1 H2AX GRID1 LIMS2
SH3D19 DACT3 DSCAML1 EID2B ZNHIT3 TOR2A BLOC1S3 DHDDS HEXB FRY SIRPA TRAPPC8 SSBP2 EPRS1 BPTF PKP2 TRUB2 GGPS1 TSPYL5 SCAND3 ITGA7 EIF3C TMTC4 PRKCQ RPL39
FUCA2 METRNL FGFR1 ZBTB20 HDIP1
